LJP009 MCF7 24H-saracatinib-1.11
Homo sapiens, Enrichr library LINCS L1000 Chem Pert

Set type: genes differentially expressed after treatment with a drug or compound
Resource: https://clue.io/

Up-regulated or higher (50):
P4HTM, LGALS3BP, STAP2, TXNRD1, PPP1R3C, H1-2, SPRR1A, GSN, SQSTM1, MT1X, GPX1, HES1, EIF5A, H2BC5, H2BC12L, IGFBP4, H2AC6, LCN2, SC5D, CLU, EHD3, PERP, FLT3, MFAP2, H2BC12,
CYB5A, TMT1A, IL1R2, SGK1, TRIM16, DNAJB6, PLK2, CD24, SNX7, GRN, DDIT4, PIK3R3, SESN1, BLNK, RPS4Y1, TFPI2, SLC16A3, GPX3, HMOX1, EPHX1, TIPARP, SPINK2, ATP6V0E1, UGCG, RAP1GAP

Down-regulated or lower (51):
SHMT2, LMO4, TUBB2A, NCK1, PODXL, FGFR3, PDLIM1, SLC16A1, APOB, SPON1, PSIP1, HIC2, IGFBP5, PDE4DIP, KIF14, EFHD1, CCND2, GREB1, TMEM158, SULF1, FERMT2, ASCL1, H4C3, PDLIM3, NTS,
TUBB2B, ANK2, HLA-DRA, LBH, KCNMA1, NRN1, SERPINA1, CXCL8, RASA4, SYT1, CBS, TMSB15A, MAPKAPK5, C14orf132, AGR2, XIST, APOA2, PDGFRA, TOX3, GYPC, TSPAN8, SPINK1, CRKL, ODC1, LDLR,
UGDH
